CCDC9
Homo sapiens, Harmonizome dataset CM4AI KOLF21J CRISPRi Gene Perturbation Atlas

coiled-coil domain containing 9.  (NCBI Entrez Gene Database, 26093)

Set type: gene perturbation
Association: gene-gene perturbation associations by differential expression of gene A following perturbation of gene B
Measurement: gene expression by RNA-seq

Increased expression (205):
ENPP4, HORMAD2, RUNDC3B, DUSP15, GSTM2, MATR3, PROB1, CCL5, GJB3, MTTP, HES3, TXNDC8, PPBP, INHBE, PDE6A, TXLNB, MAP3K7CL, NPAP1, USP26, IGFL3, BSND, SPAM1, SLC15A5, DMRTC1B, CCDC38,
ADAT3, CYP26A1, PRDM12, BMP2, GALR3, ITGB1BP2, TMC2, GSTT2, ANKK1, ATP8B4, KCNE4, ZNF714, TRPV2, NOTUM, PTGER2, NLRP10, CD164L2, ARRDC5, RGPD3, KHDC3L, PODNL1, TEX53, MYOCOS, TMEM275, STING1,
TMOD1, TNFRSF11B, OR10H5, CD300LF, DUSP8, RD3, KASH5, MARCHF9, CFAP141, LOC107985101, MAP3K4-AS1, SRARP, ACP7, OR52P1, MAJIN, SPEM2, FNDC11, ELOA2, SPATA31C1, FMO1, BBS12, REC114, PTPRQ, SPMIP9, OR2A5,
ISM2, P2RY2, ZNF517, TMPRSS11E, PRR18, FAM186B, PRR4, PDF, GC, GATA2, PTK2B, SOAT2, TIMM23B, SLC18B1, FRK, RBM44, ELF4, LOC105378220, GABRD, TCIRG1, ARG1, MAB21L3, TBXA2R, ZCCHC18, DIS3,
SFRP5, MGAM, PTPN20, AKNAD1, SLC6A17, OR9Q1, GP1BA, TP53AIP1, PCDHGB1, PCDHGB2, KCNK3, RSAD2, RSPH10B2, PRSS3, LY96, TRAK1, FLRT1, RAB27B, IGSF10, NOTCH4, MEIS2, GPRC6A, TTC29, STRC, PSMB1,
DLX6, PRSS38, CRYBA1, TF, ZGLP1, SCUBE2, SCNN1D, DMRT1, SIGLEC11, RNF207, PRPH2, RAD9B, PLA2G4B, KPNA7, CLNK, ANGPTL3, PLGLB2, ROM1, RNF222, TMEM45B, LAMP5, KCNH4, MSANTD1, SYTL3, OR10G3,
HEPN1, CLCNKA, ADRA1D, PLGLB1, ASCL5, ACAN, BOLL, PRR29, NPB, FIGLA, RPL37, FAM161B, WAS, SMCO3, SCIN, STMND1, PSD2, LIMS2, FXYD2, IMPG2, USH1C, MGARP, SLITRK3, OCIAD1, ARC,
CPSF2, ZNF385C, POFUT1, FAM161A, GABRA2, CPNE5, RAB12, NIP7, GP6, HERC5, HDHD5, EIF4A2, TAB2, ANKRD13C, KNL1, GDAP2, SH3GL1, REC8, SMC5, FBXO34, SEMA3E, EIF1B, FBXO33, CBR1, GOLGA4,
INTS6L, SLC29A2, DDT, NARF, BTN2A1

Decreased expression (89):
CFAP300, UMPS, PCDH10, MTHFSD, ZNF629, CCDC142, FBLN2, SDCBP, SLC2A11, DACT1, PDCD5, ACSM3, FAM120A, TTC13, LENG1, TMEM37, PCDHA4, LRRC4, BORCS8, COL9A1, AGBL1, EXOC3L2, ADH4, LHX1, IGSF22,
RHOV, ABCC11, GRIN2C, FOXJ1, TTLL9, CARD14, C3orf52, SPMIP6, IQCC, SPOCD1, CD48, PGF, GIP, PLXDC1, SSUH2, RAPGEF3, EBF3, AMIGO1, TPTE2, G0S2, PXDC1, PRSS53, SMIM24, LRRC24, PTCH2,
CDHR1, SMIM10, GABRR1, NFYC, NCAPD3, CXXC4, FHIP2B, SPATA16, SF1, TMEM59L, MAGOHB, CCDC172, PLEKHF1, AP1S2, OS9, CKS1B, EDC4, SREBF1, UBB, KLRG1, EIF1AD, XPA, METTL24, MKX, SHFL,
STX5, UBE2E2, THADA, SPRY4, EPCAM, NEDD8, ZFP69, SINHCAF, RNF220, PIK3R2, NAA25, DYNLT2B, DVL2, NOX4
